Silenced gene: PIGU
Species: Homo sapiens
Database: CM4AI KOLF21J CRISPRi Gene Perturbation Atlas, Harmonizome

Up-regulated genes (254):
ABCA4, ABCG5, ABCG8, ADAM21, ADAM7, ADAP1, ADGRF5, ADRA2A, AGTPBP1, AHNAK2, AIPL1, ALDOB, ANKRD33, ANXA9, AOC1, APCDD1, APOB, AQP4, ARX, ASB17, ASB5, ASCL1, ASGR1, ASRGL1, ATG2A,
ATP5PD, AURKB, AVP, BCKDK, BRPF3, BSX, BTG3, BTG4, C11orf91, C15orf62, C17orf75, C2CD4D, C6orf58, C8orf74, C9orf57, CALML6, CATSPER2, CATSPERZ, CCDC38, CCL24, CD177, CD27, CDH10, CDHR5, CDKN2B,
CFAP157, CFAP73, CHI3L1, CHRNB3, CLCF1, CLDN2, CLN3, CMKLR1, CNGB1, CNPY4, CNTF, CNTFR, COX7C, COXFA4, CPLX4, CPN2, CRX, CRYBA1, CRYBB3, CYP2D6, CYSRT1, DAO, DBH, DCT, DGUOK,
DHX30, DPM3, DPPA3, DUSP6, EFCC1, ELF4, EXOC3L1, F2RL3, FAM240C, FER1L6, FOXQ1, GCGR, GDF7, GEMIN8, GFRAL, GH2, GLIPR1L2, GLRX3, GNAZ, GNG8, GPAT4, GPR78, GRM2, GSTT2B, GSTT4,
GTSF1, GUCY1A2, GUCY2D, H2BK1, H3-7, H4C15, HEPACAM, HLF, HMGCLL1, HORMAD2, HYDIN, IGFL2, IL10RA, IL18R1, IL22RA1, IL23R, IL32, INTS15, IRAG2, IRX3, ISCU, ITGAM, KCNA1, KCNE1, KCTD16,
KHDC1L, LAMC2, LBHD1, LCA5L, LEF1, LEP, LEPROTL1, LILRA6, LIMCH1, LOC124900192, LRG1, LRRC24, LRRD1, LRRIQ4, LSMEM1, MAP2, MMRN1, MOSMO, MOV10L1, MS4A12, MS4A15, MS4A3, MYOZ1, MYPN, NAA10,
NKX6-2, NLRP9, NPFF, NR6A1, NT5M, NUGGC, OC90, OCM, OR14A2, OR7D2, OR9Q1, OTOF, P2RY8, PCDHB10, PCDHGA12, PCDHGA9, PDPK1, PDYN, PERM1, PHF10, PIWIL1, POU3F3, PPFIBP2, PPP1R3G, PPTC7,
PRR15L, PRSS54, PRSS55, PTCH1, PTER, PTGER4, PTGS2, PYHIN1, QDPR, RAB43, RAB7B, RACK1, RAMP3, RBM19, RBM24, RBSN, RETREG3, RHEB, RLBP1, RNF133, ROPN1B, RPL17, RPS7, RRAD, RSPH6A,
RTL9, RXRB, S100B, SH2D4B, SHC2, SHISA2, SLC22A11, SLC22A16, SLC39A6, SLC51B, SLC6A17, SMARCC1, SNRPB2, SP6, SPEM1, SPMIP9, SSTR1, SSX3, STAB1, STC1, STRC, SULT1A3, SULT1C4, SUMO3, SUPT16H,
SVOP, SYCE3, TECTA, TEX13B, TGM5, TIPIN, TMC2, TMEM151A, TMEM184B, TMIGD3, TSSK4, UBA52, UBE2L5, UGT1A7, UNC13A, UTS2, VIT, VPS18, VPS29, WFDC10A, XKR3, ZACN, ZG16, ZNF212, ZNF254,
ZNF792, ZNF831, ZNF98, ZSCAN25
